CPC006 EFO27 6H-bo2 (inhibits rad51)-40.0
Homo sapiens, Enrichr library LINCS L1000 Chem Pert

Set type: genes differentially expressed after treatment with a drug or compound
Resource: https://clue.io/

Up-regulated or higher (79):
- PNOC (prepronociceptin)
- CPNE6 (copine 6)
- LOC145678
- RAB11FIP2 (RAB11 family interacting protein 2)
- ESR1 (estrogen receptor 1)
- GALK1 (galactokinase 1)
- THG1L (tRNA-histidine guanylyltransferase 1 like)
- DICER1 (dicer 1, ribonuclease III)
- PPP1R12B (protein phosphatase 1 regulatory subunit 12B)
- BCAS3 (BCAS3 microtubule associated cell migration factor)
- MAP4K5 (mitogen-activated protein kinase kinase kinase kinase 5)
- LEPR (leptin receptor)
- IL1RN (interleukin 1 receptor antagonist)
- ZNF586 (zinc finger protein 586)
- TNK2 (tyrosine kinase non receptor 2)
- CD164 (CD164 molecule)
- ABR (ABR activator of RhoGEF and GTPase)
- CRIPT (CXXC repeat containing interactor of PDZ3 domain)
- CCNG2 (cyclin G2)
- FPGS (folylpolyglutamate synthase)
- ADGRE5 (adhesion G protein-coupled receptor E5)
- WWOX (WW domain containing oxidoreductase)
- PRP4K (pre-mRNA processing factor kinase PRP4K)
- HFE (homeostatic iron regulator)
- EAF2 (ELL associated factor 2)
- CHRNA9 (cholinergic receptor nicotinic alpha 9 subunit)
- C5 (complement C5)
- KCND3 (potassium voltage-gated channel subfamily D member 3)
- PTK2B (protein tyrosine kinase 2 beta)
- CCHCR1 (coiled-coil alpha-helical rod protein 1)
- CD207 (CD207 molecule)
- KCNK15 (potassium two pore domain channel subfamily K member 15)
- NPAS2 (neuronal PAS domain protein 2)
- POLE2 (DNA polymerase epsilon 2, accessory subunit)
- DNAH3 (dynein axonemal heavy chain 3)
- LGI1 (leucine rich glioma inactivated 1)
- EPB41L1 (erythrocyte membrane protein band 4.1 like 1)
- PPP1R9A (protein phosphatase 1 regulatory subunit 9A)
- CCL5 (C-C motif chemokine ligand 5)
- TGFBR2 (transforming growth factor beta receptor 2)
- FGFR3 (fibroblast growth factor receptor 3)
- KIF1B (kinesin family member 1B)
- TANK (TRAF family member associated NFKB activator)
- DUSP7 (dual specificity phosphatase 7)
- HSPH1 (heat shock protein family H (Hsp110) member 1)
- KIF1C (kinesin family member 1C)
- NPHP4 (nephrocystin 4)
- DENR (density regulated re-initiation and release factor)
- BBS9 (Bardet-Biedl syndrome 9)
- PLEKHH3 (pleckstrin homology, MyTH4 and FERM domain containing H3)
- UBR7 (ubiquitin protein ligase E3 component n-recognin 7)
- NSUN5 (NOP2/Sun RNA methyltransferase 5)
- RENBP (renin binding protein)
- ITGB3 (integrin subunit beta 3)
- CTSS (cathepsin S)
- CASKIN2 (CASK interacting protein 2)
- ITGA8 (integrin subunit alpha 8)
- PAQR4 (progestin and adipoQ receptor family member 4)
- ALMS1 (ALMS1 centrosome and basal body associated protein)
- KAZN (kazrin, periplakin interacting protein)
- ADH5 (alcohol dehydrogenase 5 (class III), chi polypeptide)
- ATRX (ATRX chromatin remodeler)
- CIRBP (cold inducible RNA binding protein)
- IGFBP1 (insulin like growth factor binding protein 1)
- ATP2C2 (ATPase secretory pathway Ca2+ transporting 2)
- SMARCA4 (SWI/SNF related BAF chromatin remodeling complex subunit ATPase 4)
- ASS1 (argininosuccinate synthase 1)
- RFPL3 (ret finger protein like 3)
- TBC1D1 (TBC1 domain family member 1)
- EHMT1 (euchromatic histone lysine methyltransferase 1)
- NOX1 (NADPH oxidase 1)
- CRYGC (crystallin gamma C)
- CNOT6 (CCR4-NOT transcription complex subunit 6)
- CHD5 (chromodomain helicase DNA binding protein 5)
- CRYGB (crystallin gamma B)
- PPARG (peroxisome proliferator activated receptor gamma)
- HSP90B1 (heat shock protein 90 beta family member 1)
- CGREF1 (cell growth regulator with EF-hand domain 1)
- NFATC3 (nuclear factor of activated T cells 3)

Down-regulated or lower (65):
ABCC6 ABCC8 ACSBG1 ALG12 AOX1 AP3S2 APEH ARHGAP25 ARHGAP33 ARHGAP35 ARHGDIB ARID5B ASMT ATXN7L1 BABAM2 BAD BCL7A BTBD8 C1QA C1QB CDC42BPA CDK8 CENPS CEP85 CHI3L1
COA1 COL6A1 DAP DAXX FAM149B1 FKBP4 FZD1 GABRA4 GCLC GNPDA1 HBB HLA-DMA HROB INPP5B IPO7 ITGA2B ITGB5 KAT7 KHDRBS3 LIMCH1 LRRC15 MAU2 MEAK7 NRG1 OSGIN1
PAIP1 PRY RPAIN RPN1 RRAGA SEC22B ST3GAL6 ST6GAL1 SYK TANC2 ZNF821 ZNF839 ZNF862 ZNHIT1 ZPBP
